Organism: Homo sapiens
Source: Harmonizome dataset LINCS L1000 CMAP Chemical Perturbation Consensus Signatures
Set type: small molecule perturbation
Association: gene-small molecule associations by differential expression of gene following small molecule perturbation
Measurement: gene expression by L1000 assay

Increased expression (205):
PUS7L, C9orf40, RNASEH2B, DHRS7B, GPR65, TMEM38B, SHQ1, MRPL35, TRDMT1, FYB1, TIMM8A, APIP, ABCB7, GPD1L, PDSS1, ADAMDEC1, C1orf54, PRPF18, QTMAN, DLEU1, SBNO1, FUBP3, ACAP1, GLMN, PPAT,
AP3S1, GPN3, DRC9, VCAM1, ARHGAP12, SDHAF3, APOBEC3B, STAC, DSCC1, FABP5, FAM114A2, CDKL1, KIAA0586, MGAT4A, STX8, TTC13, CLASP2, RLIG1, MLX, ARMCX4, USPL1, KLF12, TFEC, ERCC6L, SACS,
TAAR3P, ZMYM6, LDAF1, IFIT5, SGCB, MAK16, CNN3, AIMP1, CDC27, C1QA, EIF2B1, DIMT1, HLA-DRA, PFKFB2, BCKDHB, CARD9, PTTG3P, RARRES1, DEPDC1, RAG2, CD48, AGO3, TXLNG, CKS2, FASTKD1,
MOCS2, PSMB9, PSRC1, SYCP2, IMPA1, ZFAND1, GTF3C4, ENTR1, GLOD4, PARP8, BCCIP, NRAP, SPACA1, CHUK, CXCL11, RNF5, ARHGAP15, CHST11, NDUFB1, CD177, ISG15, PTPN22, PHACTR2, MTPAP, ENPP4,
ANKRD27, KRT24, SNX3, IQGAP2, NCF4, ERCC8, SKP1, SNRPG, TCEAL1, NRAS, TOR1AIP1, ALG6, NSL1, CUL2, PDE5A, ATP5MJ, EMC6, ARL1, ERAP1, BNIP3, COX7A2L, PARK7, SMC5, PDE8B, EXTL2,
CD2AP, AP1AR, UBR2, LINC00339, GLUD1, UBE2N, ARB2A, MPC1, GOT2, ATG12, PRPF39, FPGT, PTPRCAP, SMIM2, RSU1, MOSPD2, GALNT1, MTHFR, REEP5, MORF4L2, ACP5, C1QB, TAF1B, NSUN6, PLGRKT,
ENSA, CENPI, MAPRE1, ISCA1, GCNT2, ATP5F1C, XPO4, TMEM14A, TTC33, SPRYD7, CDC7, FZD7, PTP4A1, COX6A1, TRIAP1, H2BC15, ORC3, GIN1, UBE2NL, IKZF5, SMPDL3A, DENND1B, VAMP8, MED21, SYTL2,
POP5, CYB5R4, APOC1, CDK8, CENPN, CLCN4, MILR1, CYP2A13, PHLPP2, MTHFD2L, SOCS5, TRAT1, IFI44L, TRMT9B, ZBED8, DBF4, HERC3, CD53, ADK, POU4F2, CEP83, CBFB, DNAJC9, ZNF254, UBA6,
CRADD, H2BC3, NUDT21, PRIM2, GLRX2

Decreased expression (189):
SPTBN2, HSP90B2P, LIG1, KIF3B, LRPAP1, SOX4, PRKD2, ITGB5, CBR1, FARP2, RASSF7, ADGRG1, STK25, TNK2, NUP62, SEMA3C, FBXW12, TJP3, CBLC, SLC12A9, PTGIR, ZNF611, PLXNB1, SMG9, INF2,
PRR36, ARID5B, TSEN34, CUEDC1, KLK10, PELI1, PODNL1, MMP14, WIZ, KIAA0040, DAPP1, GRINA, FKBP2, MGLL, TMEM151B, ETS2, IER5, COL1A1, HAUS2, UNC119, PIK3R2, RAB17, LRRC8E, SPTLC2, MSLN,
BCL9, PLCG1, CTSD, H2BC12, CPSF1, MAP3K9, RBM10, HDAC9, CHODL, PRPF19, PICK1, DOHH, KLF6, PDYN, ZNF160, CDV3, KMT2A, HDAC11, STX1A, PRSS21, TMCC1, PKP3, NUDC, PHLDA3, CLDN3,
HOXB6, SLC35H1, PADI3, PAQR4, SOX13, PHACTR4, MYRF, COL17A1, FMR1, ZNF3, PRPF31, RPL19, GDF10, PLEKHG3, HNRNPDL, NUP210, PLEKHA6, ZNF787, GAB2, PLEC, HDLBP, IL20RA, LAMA5, SCRIB, AP5Z1,
RGS12, SMARCD2, ZNF721, PGR, GOLGA2, RBM5, SFTPC, SYN1, PRRC2A, SREBF2, LAMA3, CELSR1, AP2A2, TSC22D4, EPB41L1, TBC1D8, KCNMB3, TINAGL1, ZNF701, AHNAK2, CBX1, CEP170B, EPHB4, TMEM8B, SEC62,
WT1-AS, PTHLH, PFKFB3, ZNF446, GTPBP3, FBXW7, COL7A1, KLK8, ARAF, TMEM74B, ATP8B1, LRRC41, MCL1, GDF15, SFTPA2, CD200, CDT1, HSPA6, GANAB, MEF2D, BHLHE40, SCNN1A, E4F1, MICAL3, GBF1,
INTS1, CSNK1E, BHLHE41, RPS27, GJC2, RUFY1, MTMR3, PSMD1, ZNF629, BRD7, HSF1, PLXND1, GORASP2, LY6E, NBEAL2, SLC9A8, RGCC, SLC6A20, GOLGB1, CARD10, PLXNA2, CELSR2, HTR2A, SYT13, SLC26A6,
TNS3, OBSL1, FMNL1, PPDPF, POMT2, RUFY2, PTGS2, ASRGL1, MAP1S, UBN1, TIMELESS, PSAP, IGF1R, TOP6BL

Set: BRD-K54752947
